Organism: Homo sapiens
Source: Harmonizome dataset Carcinogenome Chemical Perturbation Carcinogenicity Signatures
Set type: small molecule perturbation
Association: gene-small molecule perturbation associations by differential expression of gene following small molecule perturbation
Measurement: gene expression by L1000 assay

Increased expression (27):
P4HTM, STAP2, CHMP6, INPP4B, RPP38, BACE2, NOL3, PRKCH, DDX42, H2BC12, TREM1, SSBP2, CD40, EVL, TCIM, NOSIP, NFATC4, CHN1, RAB21, LPAR2, MEOX2, PPP1R8, ZNF432, BAX, ZNF140,
DHDDS, JADE2

Decreased expression (29):
TRIB3, ST6GALNAC2, PCNA, HERPUD1, TM9SF3, ADI1, LDHD, DDX3Y, TLCD3A, MAP4K4, MAPK13, YME1L1, TCTN1, FBXL12, CAB39, NGRN, DHRS7, OXA1L, MTA1, RPS4Y1, GNAS, COBL, FANCE, FOS, ERO1A,
NFKBIE, ARAP1, EMILIN1, BLCAP

Gene set: CRCGN010_HEPG2_24H:M06
tris(2-chloroethyl) phosphate 1.26 um perturbation at 24 h in HEPG2 (Carcinogenome)
